CPC019 A375 6H-BRD-K23282736-10.0
Homo sapiens, Enrichr library LINCS L1000 Chem Pert

Set type: genes differentially expressed after treatment with a drug or compound
Resource: https://clue.io/

Up-regulated or higher (49):
CRYGA, RECK, NFIB, FUBP1, ANGPT2, OSBPL7, CNDP2, EXOSC4, ZNF10, DTL, EIF1AX, CAPN10, PRNP, CHRNA2, CARMIL1, HTR5A, KCNMA1, AAK1, CEP72, MTCL1, DNTTIP2, AKAP13, INO80B, IDS, CENPN,
GAPDH, CCND2, ZNF329, LIN7A, ATP6V0C, CRYGC, KLHL22, PPP1R14B, EIF4B, KBTBD11, CALM1, MARS1, KRIT1, CACNA1G, HMGA2, CHCHD7, CD8B, ALDH7A1, FSD1, CRYGB, BRD3OS, CHAC1, HACL2, CALHM2

Down-regulated or lower (13):
- CASP1 (caspase 1)
- CEP135 (centrosomal protein 135)
- COL8A1 (collagen type VIII alpha 1 chain)
- DHRS2 (dehydrogenase/reductase 2)
- DSG2 (desmoglein 2)
- FHL2 (four and a half LIM domains 2)
- FN1 (fibronectin 1)
- HNRNPL (heterogeneous nuclear ribonucleoprotein L)
- IL1R1 (interleukin 1 receptor type 1)
- ISL1 (ISL LIM homeobox 1)
- LYRM1 (LYR motif containing 1)
- MELK (maternal embryonic leucine zipper kinase)
- PSMC6 (proteasome 26S subunit, ATPase 6)
